Organism: Homo sapiens
Source: Harmonizome dataset Carcinogenome Chemical Perturbation Carcinogenicity Signatures
Set type: small molecule perturbation
Association: gene-small molecule perturbation associations by differential expression of gene following small molecule perturbation
Measurement: gene expression by L1000 assay

Increased expression (445):
MTHFD2 HMOX1 AARS1 TXNRD1 GFPT1 DDX10 LOC128125814 NLRP4 ATF4 PYCR1 GLRX SLC1A4 SLC7A11 SQSTM1 PSAT1 COMP RELB LARP6 UGDH GARS1 TRIB3 ARHGEF2 KIF5C CARS1 PHGDH
CCNA1 GRB10 XPOT SERPINE1 RAP1GAP SLC3A2 NPC1 FHL2 VSIG2 DNAJB2 CEBPG YARS1 TNIP1 SLC1A5 ASNS NUCB2 PPARG ABHD4 STC2 PMAIP1 OXSR1 SARS1 IL1RAPL1 CTSL TRIB1
IFRD1 ATP2B1 EIF4EBP1 CHAC1 GFOD1 WIF1 SHMT2 LGR5 SYNGAP1 POLD4 EGR1 ANO10 PCK2 HDLBP ST3GAL1 S100P TARS1 ADGRE5 STT3A STXBP1 DNAJB9 ALAS1 SLC35A3 ITCH OSTF1
SLC67A1 DYRK3 GCLM PRAF2 P4HA2 HSPA5 AGR2 HERPUD1 NCK2 RCN1 WFS1 KEAP1 MARS1 ITGA5 ABTB2 IARS1 NMRK1 ATF3 DLGAP4 DUSP4 UNC5B CD55 ACTC1 MID1IP1 FOSL1
STX1A HBEGF PPP3R1 RUSC2 CEP57 HAX1 CDK7 CEMIP TRIM16 POPDC3 TTC17 TFE3 HMGCR CASC3 CCP110 FYN TES POLR3D SUN2 ERP29 GTF2IRD1 CSNK1E NBAS EDEM1 SH3BP5
MAMLD1 HIVEP2 EPRS1 SYNE3 CRISPLD2 GABARAPL1 BAMBI LOC114841035 PPP1R15A COPG1 NUPR1 R3HDM2 ADAM17 CALU INPP1 CHIC2 EPHB2 INPP4B MKNK2 MAP4K4 FOXJ3 RASAL2 STX5 LIF RAB11FIP5
CSGALNACT2 SLC50A1 NQO1 NCOA3 AOX1 CASP2 CDC25B PLAUR CALCOCO2 MYO18A COLGALT2 FDFT1 MAFG KDM7A RELA DNAJC10 SLC7A1 SLC35B1 IER3 KCNK1 PCDHB16 AGPAT4 ECM1 CXCL2 RIPOR1
MSX2 IGF2BP2 TSKU TIMM17B DNAJC12 AGTPBP1 TMBIM1 CDKN2D RHOF FPGS VLDLR GMPPA BMP6 PLEC IBTK PSD3 UPP1 AVPI1 NARS1 HABP4 NDEL1 ATF6 GOLT1A LRP10 TCIM
UGGT1 TRAF5 CDK2AP2 SLC43A1 CEPT1 SLCO1B3 MBD5 P3H1 TERF2IP MACF1 GPX2 TGIF1 CCDC92 SIAH2 SEC24B MPST SEC31A MAFF TFF1 PTX3 ANKRD11 NR4A2 TBPL1 SSR4 ZNF638
PDIA5 NFIL3 WARS1 MAP1B GARRE1 CLIP4 GTPBP2 HSPA13 PRRG1 CRTAP SH3D19 MAP3K20 MMP3 SPAG7 DYNC1H1 ACAN STIM1 SLC35F2 CDK19 IFI6 IRS2 BCAT1 TFF3 DUSP5 ZYX
DNAJC1 EIF1 MFGE8 NAMPT EIF2S3 ZFAND1 TPM2 KTN1 MCUR1 FOS G0S2 MED13 KLHL41 CKAP5 UBE2H CLCN4 TCP11L1 CCSER2 NAT9 PORCN MKLN1 SARAF RTN4 TALDO1 TGFBI
ACTA1 TOM1 TPM4 ULBP2 KIFC3 ENTPD4 SSR3 FKBP9 KCMF1 CDX1 LGMN SCN1B ASS1 SLC31A1 NRIP1 ACTR1B SPG11 TTC28 ASAP2 MANBA SLC6A9 IL1A GSTK1 MED13L EPHA2
RHOBTB3 PYGB RNF103 TSC22D1 PLEKHB1 PLK3 TMEM41B SRPK3 PPP2R5E IRF1 ACVR1 LTK NR1D1 AVEN LOC102724560 TGFBR3 EML2 AGO2 CNMD WIPI1 LOC127933115 CDK16 MMAB TRIP12 DIXDC1
OLFML3 TPPP3 DNASE2 EEIG1 DDX42 NPPA GID4 CXCL3 RCN3 EIF2S2 OLAH USP9X RNF24 TP53 RUSF1 MTFR1 ITGA10 OSBP CDYL PPP2R5B RLF ST6GALNAC2 CHD1 SDCBP GPKOW
MYC NR3C1 PTPN12 KHDRBS3 DUSP6 WDR19 PCCB MKRN1 KIF3B KRT34 CSRNP2 KDM5C PHLDA2 SCMH1 SYT1 H1-0 TMEM47 ACTMAP FZD10 DOCK5 PCSK1 TGFB1I1 CDK5R1 TRIM25 MAP1LC3B
SLC12A2 FURIN DYSF SPTAN1 RB1CC1 IL11 OTUB2 ADAP1 SNAI1 CASK ERCC1 EPHX1 MAP4 GSK3B RNF220 OGT AGAP1 GALE RNF41 ABL2 COL16A1 TOR4A BTG1 GLRB F3
MBNL2 UXS1 MTIF2 CLIP1 CDKN1C SUPT3H MYDGF OLA1 JARID2 ARL4D ULK1 SH3BGRL3 AMOTL2 PROSER1 ARCN1 RTCA RASSF1 SERTAD2 CTBS LOC128031832 TRPC4AP CEBPB STAG2 OSBPL10 MYL1
SLN ELL2 DARS1 RPS6KA2 ACLY ARAF CD44 MYH9 CDKN1B LYPLA1-TCEA1 SLC38A2 AK5 AHNAK AOC1 PTPRE FAM3A SIRT2 TBXA2R ITPRID2 PTPN4

Decreased expression (640):
MCM3, PCNA, STMN1, HOXA5, POLE2, CDC45, TUBB6, TMEM50A, ITGAE, AGL, MYBL2, MCM6, DCK, FEN1, HAT1, UBR7, GINS2, MCM5, MCMBP, GTF2A2, DTL, UQCR10, TSEN2, RPA3, COX16,
RUVBL1, CYCS, NT5DC2, SESN1, MCM7, RFC2, HDAC2, EXOSC4, KANSL1, PRR15L, PPP2R3C, CENPM, CDK2, CDK4, UNG, NASP, CRYZ, HSPB1, NOL11, ZSCAN5A, SNRNP25, NUP85, ASF1B, MCM10, B4GAT1,
CIRBP, LSM5, CHAF1A, NPLOC4, SRSF2, FAIM, NLRP2B, GINS1, TSPAN6, GINS3, NAGPA, RNASE7, GEMIN4, CD58, POLR1A, MYCBP, NDUFS3, PSMA2, TTI1, BRCA1, CROT, DNMT1, MRM2, TEDC2, TK1,
RAD51AP1, ZWINT, PGAM4, GTPBP8, DPH2, SNRPB, FASTKD3, POLR2H, HMG20B, NUDT1, AKR7A2, TNFAIP8, DFFB, BEX4, CCNB2, UMPS, EBNA1BP2, TUSC2, CEBPD, LCMT2, MCM9, CENPX, ZNF544, MRPL11, AP2M1,
NEDD8, FABP5, BAG3, ADI1, PRPF31, CENPS-CORT, SLC25A10, PDSS1, TUBA1B, SETMAR, SALL2, FASTKD5, DNAJC8, MCM4, DUT, GET1, ATP5MF, PSMC2, LRIG1, ILF2, ERCC6L, MSH2, MFAP1, TUBA1A, TMEM109,
DNA2, FN3KRP, BIRC5, PMPCA, VRK1, PHB1, SDHAF3, TFDP1, GMNN, AKT1, TMX1, SIVA1, MRPS7, DHFR, RPL39L, PSME3, COL4A1, NPDC1, DCTPP1, NYNRIN, POLR2K, PCLAF, RBM8A, TMEM14A, SHMT1,
QRICH1, TIMM8A, ADRB2, PARG, SLC27A3, VTI1B, MCAT, KIF14, OIP5, POLE3, ZNF200, DNAJC9, ATF5, POLD1, NUP107, ATP5PF, PAFAH1B3, QTRT2, CYBC1, CENPU, PSMC1, ZNF512B, DDX23, SLC37A4, LSM3,
NIPSNAP1, PIK3C2B, RBX1, RRM1, ADH5, ITGB3BP, HOXA4, LYPLA2, NUP160, CDC25A, ZNF274, MRTO4, NDUFB6, KIF20A, IGFLR1, POLR2L, ATP5PO, SNX4, PEX11B, COMMD9, MPHOSPH6, MBIP, NME3, HDAC3, ZNF551,
ZNF304, ERH, TOMM6, NELFCD, COA3, MIS18A, CRNKL1, HSD17B10, BLCAP, NUP42, ATP5PB, DHRS11, DMAP1, DDX19A, GTF2E1, CDC7, KIF11, RFC5, ELOVL6, HELLS, ZNF606, THAP11, DNAAF2, COMMD4, CDC23,
BEX3, MRPS14, EIF2S1, TMSB10, TSFM, MAD2L1, METTL17, TIMM13, ZKSCAN2, AP5M1, AMDHD2, POLR3K, CASP8AP2, CIDEB, IPO9, ZNF207, POP5, SLC25A14, TIMM23, DERA, PSMB8, NOC2L, PPIF, IVL, NECAP2,
SRSF3, SYNJ2BP, TSEN34, MFF, COG2, HMOX2, FAAP100, NDUFB5, NOP16, AURKB, TOE1, GEMIN6, TXNDC9, NUBP2, GEMIN2, PMM2, NSMCE4A, BABAM1, NUP62, ACADM, NISCH, HPS6, RAB27A, ALG8, DONSON,
SUV39H1, CHAF1B, VAV3, ARF3, ZNF813, HOXA2, FAM124B, SRRT, ZNF8, RPUSD2, SHQ1, OSGEP, POLK, DZANK1, POLA2, LGALS14, WDR3, TMCO1, DNAJA3, DNAJA1, PPP1R8, CHCHD7, XPA, PITPNA, MRM3,
MRS2, ARPC1A, MRPL46, MRPL39, MREG, RAD54L, RBL1, CPT2, PARP1, FBXO5, ZNF211, SRI, SPPL2A, HSPA14, HSPA1A, LSM7, RRM2, ZBTB24, OAZ2, MRPL16, MRPS34, MAP3K6, PWP2, VPS45, CBX6,
INTS9, SNRPC, PPIP5K1, SLC25A16, TPGS1, FBXO9, CLUH, CRYZL1, NDUFA8, GPR18, EXO1, SPAG16, ECHDC3, SNRPD3, HMGN2, CCNA2, OSTM1, MRPL12, SELENOW, TFEC, SNRPA1, DARS2, ZNF83, EIF2B1, SPC25,
C1QBP, DHX9, SAMM50, ZNF268, PMVK, FPGT, TUBGCP5, UBE2N, PLEKHJ1, WDHD1, ANP32A, FIRRM, HNRNPM, AHSA1, SF3A3, ATP8B4, EXOSC2, ATAD5, NOLC1, FGFR3, TRIP13, GNAI3, CCDC198, DUOX1, ARHGAP15,
FASTKD1, PYDC1, MS4A6A, XRCC6, METTL3, SUPT16H, JPT2, TMEM9B, CA9, PFAS, ATP6V1D, POLA1, SRSF1, FKTN, HACD3, NUSAP1, COMMD8, TBC1D10C, JAM2, TIPIN, BDH1, SMNDC1, TUBA1C, COQ3, FCER1A,
URM1, MIURF, DHRS7B, HARS1, PNRC2, TRAPPC3, ACYP1, RBM12, HPS5, CDCA4, BTNL8, CLCA2, HOXA10-HOXA9, TAF1C, DTYMK, PRR7, NDN, RFC3, TMEM11, LRRC14, CEP70, ASTE1, PTGER4, NUDC, TRIM22,
TAF11, TYMS, GPS1, MRPS11, BNC2, TARDBP, TCTN3, CHURC1-FNTB, SHCBP1, DNPH1, TSPAN3, ALKBH1, PSMB5, HMGN1, NDUFA6, LSP1, DNTTIP2, SEC23IP, MARCKS, CPVL, STARD7, FANCI, HIGD1B, CCDC25, MAP4K1,
GYS1, GTF2H1, PGRMC1, HOPX, ZFYVE26, TRAPPC4, DENND2B, INPP5F, SLC9B2, VDAC3, CYB561D2, MTG1, GET3, ACOT2, CAV2, MTHFD1, TIMM17A, MRPL44, ACTL6A, EAPP, ABT1, UGT2A3, HMCES, ERI2, TMA7,
CCNF, UBL5, ACACB, UCHL5, MAGEF1, CALCRL, LYSET, KLHDC3, ETFB, AREL1, TRAIP, CPNE3, SF3B5, IGSF3, PEX3, ZNF350, POLR2E, TRMT5, UBP1, RGS2, UTP3, TLR1, TFCP2, FMO1, TMEM106C,
RRP15, PARPBP, PRCP, BCL7C, PGC, IL12RB2, IDH3B, EXD2, TEFM, MAEA, PRCC, JAG2, ORC6, SNRPE, XRCC3, HEATR3, VAMP3, PRPF4, SLC25A46, RANBP1, PAGR1, CKLF-CMTM1, PSMD1, BBS1, COPS4,
TFAM, PSMD12, SZRD1, HNRNPAB, SRMS, PBLD, PAQR4, DDX28, SNRPD2, KBTBD4, MPC2, PSMB3, HMGB1, NDUFB3, CEP170B, HSBP1, E2F8, CLIC2, SMG8, SLC3A1, TRAPPC13, TIMELESS, NIPSNAP2, PRORP, TELO2,
SDHB, PBX1, ZMYM1, TMEM126B, ORC3, REC8, SACM1L, ZW10, AP4S1, DEXI, TCEAL9, LIPF, FANCF, TMEM70, PALS1, UBE2L3, LILRB4, ITGB1BP1, MED7, CBX3, ZNF329, EIF4E, DPYD, ITPA, EOGT,
XRCC4, TTC1, AGPAT3, ATP5MC1, COL4A2, SUZ12, CCL14, CCNE2, CSTF1, CINP, CSTF3, HIBCH, GLYR1, ELAVL1, MFN2, RRAGA, VPS33B, EMC8, PFKM, RRP1B, HYAL2, ZDHHC7, FAM32A, ZNF180, NDC80,
GPX3, MVP, POP7, NCAPD3, EIF4G1, UBXN2B, CD48, DNM1, DNAAF5, HOXB2, PIGQ, ZNF557, IARS2, BARD1, HMMR, RIC8A, RTL8C, NDUFAF7, DNAJC11, HMGN5, IRF8, RIPK4, RPL17-C18orf32, MS4A4A, ZNF134,
FRG1, YJU2, MAF, KRT13, MRC1, PANK4, SUMO1, RFX5, RGS1, TUBG1, AK2, SDHC, PLSCR1, ABCB6, WRAP53

Gene list: CRCGN015_MCF10A.WT.HP_24H:E16
propyl gallate 100.46 um perturbation at 24 h in MCF10A.WT.HP (Carcinogenome)
